Organism: Homo sapiens
Source: Harmonizome dataset CMAP Signatures of Differentially Expressed Genes for Small Molecules
Set type: small molecule perturbation
Association: gene-small molecule associations by differential expression of gene following small molecule perturbation
Measurement: gene expression by microarray

Increased expression (100):
ABCB9, ABL2, ADAM22, AKT2, ALPK1, ANAPC13, ARHGEF1, ATG16L1, ATP6V0A1, BTN3A1, C1QTNF3, CA4, CACNA1I, CASP1, CCNO, CD8A, CDC42EP2, CLEC11A, COL16A1, CROCC, CXCR2, DIO2, DNAJB5, DNM3, DOK1,
EMID1, EPHB2, ESR1, FGF6, FLJ22184, FPGS, GGA1, GLS2, GM2A, GNE, GPR137, GRM7, H1-3, IFI6, IGFBP6, IL7R, ITGB5, KCNAB2, KMT2A, LEPR, LINC03124, LMF2, LOC399491, MAF, MAP2K5,
MAP4, MAP9, MEGF9, MRPL41, NAAA, NCAPH2, NEDD4L, NKX3-2, NUPR1, ODAD2, OPA3, OTUB2, PAX5, PDLIM7, PILRA, PIM2, PLEKHG6, PML, PRB4, RAB3IL1, RAB6A, RGS12, RNPEPL1, RPLP2, SAMD9,
SFI1, SLC12A4, SLC24A3, SLC25A30, SLC44A1, SOX12, SOX9, ST3GAL2, TFE3, TICAM1, TIMM8A, TM4SF5, TMEM63A, TNFAIP1, TRPV6, TTLL5, UBTD1, UPP1, USP34, UTRN, ZNF219, ZNF3, ZNF484, ZNF500, ZNF609

Decreased expression (99):
ABCA12, ABCA5, ABHD4, ACADSB, ACYP2, ALG12, ARHGAP45, ASAP1-IT1, BATF, BTF3P12, C5, CDK20, CDK3, CDR2L, CHST10, CILK1, CLCN2, CLDN15, CRELD1, CWF19L1, DCAF10, DDX6, EML4, ENTPD7, ERO1A,
FAM131A, FANCE, FBXL6, FBXO31, FEM1C, FGF23, FRK, GABPA, GARRE1, GBP2, H2AC14, HLA-J, IL4R, IMPDH1, KIF13B, KIF3A, LPXN, LYPD3, LZTS3, MAB21L4, MAGI1, MAN2C1, MBNL3, NIPSNAP2, NPIPB15,
NPIPB3, NPY1R, NRGN, NUBPL, NUP62CL, PHACTR4, PHC1, PMCH, POLR1HASP, PPOX, PPP6R1, PROS1, PRSS16, RAB28, RSF1, SAV1, SCUBE2, SERPINF1, SEZ6L2, SKA1, SLC22A14, SLC2A6, SNHG20, SNIP1, SP1,
SPIDR, STRN, SUN2, TDRD1, TNRC6B, TSPAN15, TTBK2, TTC23, TUBA3C, TUBGCP5, TUT1, UBQLN4, USP27X, VCPIP1, XYLT2, ZFP30, ZMAT5, ZNF250, ZNF282, ZNF480, ZNF623, ZNF675, ZSCAN26, ZSCAN9

Set: sulfanilamide-3449
